Organism: Homo sapiens
Source: Harmonizome dataset Tahoe Therapeutics Tahoe 100M Perturbation Atlas
Set type: drug perturbation
Association: gene-drug perturbation associations by differential expression of gene following drug perturbation
Measurement: gene expression by RNA-seq

Increased expression (100):
- CXCL8 (C-X-C motif chemokine ligand 8)
- ATP13A3 (ATPase 13A3)
- SPARC (secreted protein acidic and cysteine rich)
- TIMP3 (TIMP metallopeptidase inhibitor 3)
- ITGA2 (integrin subunit alpha 2)
- CADM1 (cell adhesion molecule 1)
- SERPINE1 (serpin family E member 1)
- KLF7 (KLF transcription factor 7)
- STC1 (stanniocalcin 1)
- ARRDC3 (arrestin domain containing 3)
- ELL2 (elongation factor for RNA polymerase II 2)
- ERRFI1 (ERBB receptor feedback inhibitor 1)
- TRIO (trio Rho guanine nucleotide exchange factor)
- SPTBN1 (spectrin beta, non-erythrocytic 1)
- HSP90AB1 (heat shock protein 90 alpha family class B member 1)
- TGFBI (transforming growth factor beta induced)
- P4HA1 (prolyl 4-hydroxylase subunit alpha 1)
- IL6ST (interleukin 6 cytokine family signal transducer)
- IGFBP7 (insulin like growth factor binding protein 7)
- GOLGA4 (golgin A4)
- RPS2 (ribosomal protein S2)
- ADM (adrenomedullin)
- PDE10A (phosphodiesterase 10A)
- SEC61A1 (SEC61 translocon subunit alpha 1)
- PTK2 (protein tyrosine kinase 2)
- PDIA6 (protein disulfide isomerase family A member 6)
- RPS6 (ribosomal protein S6)
- UBR5 (ubiquitin protein ligase E3 component n-recognin 5)
- ENO1 (enolase 1)
- FNDC3B (fibronectin type III domain containing 3B)
- DPYSL3 (dihydropyrimidinase like 3)
- MRTFA (myocardin related transcription factor A)
- RASA2 (RAS p21 protein activator 2)
- NPM1 (nucleophosmin 1)
- HIP1 (huntingtin interacting protein 1)
- ADAM17 (ADAM metallopeptidase domain 17)
- KMT2C (lysine methyltransferase 2C)
- LOXL2 (lysyl oxidase like 2)
- NDRG1 (N-myc downstream regulated 1)
- RAB6A (RAB6A, member RAS oncogene family)
- ZNF292 (zinc finger protein 292)
- EEF2 (eukaryotic translation elongation factor 2)
- UBA6 (ubiquitin like modifier activating enzyme 6)
- B2M (beta-2-microglobulin)
- FMNL2 (formin like 2)
- UGCG (UDP-glucose ceramide glucosyltransferase)
- LIMS1 (LIM zinc finger domain containing 1)
- TMF1 (TATA element modulatory factor 1)
- HYCC1 (hyccin PI4KA lipid kinase complex subunit 1)
- PDE8A (phosphodiesterase 8A)
- KMT2E (lysine methyltransferase 2E (inactive))
- RIPK2 (receptor interacting serine/threonine kinase 2)
- JARID2 (jumonji and AT-rich interaction domain containing 2)
- RPS12 (ribosomal protein S12)
- PDIA3 (protein disulfide isomerase family A member 3)
- GBE1 (1,4-alpha-glucan branching enzyme 1)
- BBX (BBX high mobility group box domain containing)
- NFE2L1 (NFE2 like bZIP transcription factor 1)
- MTSS1 (MTSS I-BAR domain containing 1)
- MED13L (mediator complex subunit 13L)
- RERE (arginine-glutamic acid dipeptide repeats)
- RPL37A (ribosomal protein L37a)
- TFPI (tissue factor pathway inhibitor)
- HAS2 (hyaluronan synthase 2)
- ADAM9 (ADAM metallopeptidase domain 9)
- ITCH (itchy E3 ubiquitin protein ligase)
- IER3 (immediate early response 3)
- BHLHE40 (basic helix-loop-helix family member e40)
- YEATS2 (YEATS domain containing 2)
- RNF145 (ring finger protein 145)
- LPP (LIM domain containing preferred translocation partner in lipoma)
- KCNMA1 (potassium calcium-activated channel subfamily M alpha 1)
- TNFRSF10B (TNF receptor superfamily member 10b)
- PTBP3 (polypyrimidine tract binding protein 3)
- STAT1 (signal transducer and activator of transcription 1)
- SERPINE2 (serpin family E member 2)
- TNIP1 (TNFAIP3 interacting protein 1)
- NR3C1 (nuclear receptor subfamily 3 group C member 1)
- TM4SF1 (transmembrane 4 L six family member 1)
- KDM7A (lysine demethylase 7A)
- SPOCK1 (SPARC (osteonectin), cwcv and kazal like domains proteoglycan 1)
- SPAG9 (sperm associated antigen 9)
- ST3GAL1 (ST3 beta-galactoside alpha-2,3-sialyltransferase 1)
- OGA (O-GlcNAcase)
- SCAF11 (SR-related CTD associated factor 11)
- MBOAT2 (membrane bound glycerophospholipid O-acyltransferase 2)
- RPS8 (ribosomal protein S8)
- LRRFIP1 (LRR binding FLII interacting protein 1)
- NCKAP1 (NCK associated protein 1)
- PPFIBP1 (PPFIB scaffold protein 1)
- RICTOR (RPTOR independent companion of MTOR complex 2)
- RAB10 (RAB10, member RAS oncogene family)
- DLG1 (discs large MAGUK scaffold protein 1)
- NAMPT (nicotinamide phosphoribosyltransferase)
- CLIC4 (CLIC family member 4)
- ATP2C1 (ATPase secretory pathway Ca2+ transporting 1)
- KTN1 (kinectin 1)
- TFG (trafficking from ER to golgi regulator)
- PLOD2 (procollagen-lysine,2-oxoglutarate 5-dioxygenase 2)
- TPR (translocated promoter region, nuclear basket protein)

Decreased expression (100):
- HSPA5 (heat shock protein family A (Hsp70) member 5)
- IGFBP3 (insulin like growth factor binding protein 3)
- MT2A (metallothionein 2A)
- FN1 (fibronectin 1)
- TMSB10 (thymosin beta 10)
- GAPDH (glyceraldehyde-3-phosphate dehydrogenase)
- COL6A3 (collagen type VI alpha 3 chain)
- MT1X (metallothionein 1X)
- FBN1 (fibrillin 1)
- COL5A1 (collagen type V alpha 1 chain)
- FTL (ferritin light chain)
- P4HB (prolyl 4-hydroxylase subunit beta)
- LOC112694756 (uncharaterized LOC112694756)
- GLIS3 (GLIS family zinc finger 3)
- FTH1 (ferritin heavy chain 1)
- COL7A1 (collagen type VII alpha 1 chain)
- ADAMTS6 (ADAM metallopeptidase with thrombospondin type 1 motif 6)
- MARCKS (myristoylated alanine rich protein kinase C substrate)
- RRBP1 (ribosome binding protein 1)
- PLEC (plectin)
- ZBTB20 (zinc finger and BTB domain containing 20)
- PFN1 (profilin 1)
- EGR1 (early growth response 1)
- EXT1 (exostosin glycosyltransferase 1)
- TRPS1 (transcriptional repressor GATA binding 1)
- HMGA2 (high mobility group AT-hook 2)
- YBX1 (Y-box binding protein 1)
- PSD3 (pleckstrin and Sec7 domain containing 3)
- HDLBP (high density lipoprotein binding protein)
- SEMA5A (semaphorin 5A)
- ICAM1 (intercellular adhesion molecule 1)
- VIM (vimentin)
- RPS19 (ribosomal protein S19)
- COL6A1 (collagen type VI alpha 1 chain)
- COL1A1 (collagen type I alpha 1 chain)
- CANX (calnexin)
- RAB7A (RAB7A, member RAS oncogene family)
- VDAC1 (voltage dependent anion channel 1)
- SCD (stearoyl-CoA desaturase)
- TMEM263 (transmembrane protein 263)
- NKAIN3 (sodium/potassium transporting ATPase interacting 3)
- TAPBP (TAP binding protein)
- LDHA (lactate dehydrogenase A)
- SPDYA (speedy/RINGO cell cycle regulator family member A)
- NABP1 (nucleic acid binding protein 1)
- COL4A2 (collagen type IV alpha 2 chain)
- LMNA (lamin A/C)
- PFKFB4 (6-phosphofructo-2-kinase/fructose-2,6-biphosphatase 4)
- RPLP1 (ribosomal protein lateral stalk subunit P1)
- GNB1 (G protein subunit beta 1)
- EHD2 (EH domain containing 2)
- SLC24A3 (solute carrier family 24 member 3)
- AGO2 (argonaute RISC catalytic component 2)
- AHNAK (AHNAK nucleoprotein)
- BSG (basigin (Ok blood group))
- H1-0 (H1.0 linker histone)
- CNTN5 (contactin 5)
- WASF2 (WASP family member 2)
- DGKI (diacylglycerol kinase iota)
- CALM3 (calmodulin 3)
- ARL6IP1 (ARL6 interacting reticulophagy regulator 1)
- CAPZB (capping actin protein of muscle Z-line subunit beta)
- LMAN1 (lectin, mannose binding 1)
- ABL2 (ABL proto-oncogene 2, non-receptor tyrosine kinase)
- ARF1 (ARF GTPase 1)
- PXDN (peroxidasin)
- ZSWIM6 (zinc finger SWIM-type containing 6)
- MAP1B (microtubule associated protein 1B)
- ABI3BP (ABI family member 3 binding protein)
- PHLDA1 (pleckstrin homology like domain family A member 1)
- MAGI2 (membrane associated guanylate kinase, WW and PDZ domain containing 2)
- GANAB (glucosidase II alpha subunit)
- CCND1 (cyclin D1)
- IARS1 (isoleucyl-tRNA synthetase 1)
- PABPC1 (poly(A) binding protein cytoplasmic 1)
- ITGA5 (integrin subunit alpha 5)
- NEK10 (NIMA related kinase 10)
- RPL32 (ribosomal protein L32)
- TIMP1 (TIMP metallopeptidase inhibitor 1)
- COL4A1 (collagen type IV alpha 1 chain)
- INTS6 (integrator complex subunit 6)
- SH3BGRL3 (SH3 domain binding glutamate rich protein like 3)
- RPL28 (ribosomal protein L28)
- FLNA (filamin A)
- NAV3 (neuron navigator 3)
- GNAI2 (G protein subunit alpha i2)
- CAV1 (caveolin 1)
- NHS (NHS actin remodeling regulator)
- PDE3A (phosphodiesterase 3A)
- SRRM2 (serine/arginine repetitive matrix 2)
- TSC22D2 (TSC22 domain family member 2)
- CTIF (cap binding complex dependent translation initiation factor)
- PRSS23 (serine protease 23)
- PPDPF (pancreatic progenitor cell differentiation and proliferation factor)
- HMCN1 (hemicentin 1)
- ZFPM2 (zinc finger protein, FOG family member 2)
- RASAL2 (RAS protein activator like 2)
- CYB5R3 (cytochrome b5 reductase 3)
- HNRNPA2B1 (heterogeneous nuclear ribonucleoprotein A2/B1)
- P4HA2 (prolyl 4-hydroxylase subunit alpha 2)

Set: Cytarabine_HS-578T
Cytarabine perturbation in HS-578T cell line (Tahoe Therapeutics)
